Organism: Mus musculus
Source: Enrichr library RNAseq Automatic GEO Signatures Mouse
Set type: genes differentially expressed between conditions of a GEO RNA-seq study

Up-regulated or higher (250):
Hs6st2, Dap, Nptx2, Trnp1, Adm, Slc7a3, Amd2, Hacd4, U90926, Zgrf1, Rnf167, Spcs3, Sorbs2, Actg2, Tvp23b, Ptgs1, Dmxl2, Ptprb, Ecscr, Rpl5, Gm8797, Mtdh, Adam12, Col4a1, Acta1,
Gm10167, Col6a3, Gpc6, Golim4, Slc38a6, Edil3, Slc16a3, Znf41-ps, Aldh1l2, Fstl1, Igfbp7, Col4a2, Nsun2, Myh11, Blvrb, Gm8116, Col2a1, Des, Ctsl, Tchh, Cebpa, Capza1, Postn, Tdg-ps2, Igfbp6,
Pcolce2, Rasgrp3, Pdgfrl, Col1a2, Eln, Slc17a5, Slc7a11, Pgm2l1, Mmp16, Gpx1, Thap6, Fmod, Gm13233, Col11a1, Eng, Mthfd2, Parm1, Tent5b, Rflnb, Poldip3, Myct1, Sdc3, Nucb2, Ndufa12-ps, Cpe,
Gsta4, Tnmd, Prnp, Exoc7, Tor1aip1, Socs2, Col4a5, Galnt18, Unc5c, Slc44a2, Nell2, Itgbl1, Acp3, Lrrk2, Cd59a, Nek7, Tdg-ps, Rpl22l1, Rpl34-ps1, BC017643, C1qtnf3, Tnfrsf1b, Tlcd3a, Pdlim1, Myl12b,
Bgn, Fbn1, Habp4, Nolc1, Tgm2, Patz1, Ro60, Gm7993, Gm6685, Gm9923, Slc71a2, Loxl3, Cav1, Tpm2, Mtrnr2l7, Tgfb1i1, Eno3, Pmp22, Brinp1, Vcam1, Penk, Ahcyl, Stmn2, Aspn, Sema3a,
Zfp991, Serinc2, Gm2541, Fbln5, Adamts12, Rpl11, Gpt2, Loxl2, Pls3, Abr, Erdr1x, Gm2011, Gemin5, Niban1, Pold2, Eya4, Tgfb3, Grid2, Csrp2, Mxra8, Ccdc80, Serpinb9b, Asb5, Lama4, Mfap5,
Acan, Gpc3, Ndufs5, RP23-179K7.3, Rfk, Iqgap2, Slc1a4, Thbs1, Crot, Tmsb4x, Rplp0, Ddx59, Fzd6, Arhgef19, Plac8, Matn2, Snrpa1, Pitpnm3, Cavin3, Dynlt3, Col3a1, Prune2, Anxa8, Mthfd1l, Dkk2,
Ap1ar, Nppb, Arf2, Mtus1, Ltbp1, Nrn1, Zbtb4, Amacr, S100a4, Nrep, Gatm, Sulf1, Rps7-ps3, Cxcl14, Kctd12b, H2bc23, Fstl3, Fabp5, Ctsk, Dnmbp, Adamtsl3, Xkr8, Emilin2, Tma7-ps, Rab3b,
Rpl30, Cnn1, Col8a1, Wdr31, Gm12918, Col12a1, Atf5, Zfp949, Gm14150, Astn2, Lox, Acta2, Tceanc2, Rhbdl2, Sema3b, Ostc, Nsdhl, Aimp2, Serpinf1, Gbp2b, Cthrc1, Igfbp2, C1qtnf12, Csrp1, Eno1,
Myl9, Col5a2, Ltbp4, Bckdhb, Lmo4, Kif5c, Fermt2, Specc1, Nectin2, Hmgn2, Efemp1, Pcdh11x, Itga8, Nudcd3, Eif3e, Slc7a5, Map1a, Prelp, Pdpn, Hdac1, Glrx, Snca, Sfn, Pcsk9, Tll1

Down-regulated or lower (250):
1700048O20Rik, Abl2, Actb, Acvrl1, Adam8, Adcy1, Adcy7, Aen, Aga, Ahcy, Ahnak, Ahnak2, Ahr, Aldh1a3, Alox5, Angpt2, Angptl7, Anks1b, Apobec1, Aqp1, Areg, Arhgdib, Arhgef4, Arsk, Artn,
Asah1, Ass1, Atg9b, Atp13a2, BC002163, Bcar1, Cacng7, Capza1-ps1, Carnmt1, Cast, Ccm2, Ccn1, Cd68, Cdc42bpg, Cdkn1a, Cenpt, Cep250, Cercam, Chst11, Cntrl, Col18a1, Col5a3, Col7a1, Cotl1, Cox6b2,
Csf1, Ctps1, Ctsh, Cyb5r3, Ddi2, Ddx56, Dlk1, Dzip1, Eeig1, Egr1, Eno1b, Eno2, Epha2, Ets1, Ezr, F2rl1, Fah, Fam110c, Fam180a, Fbxo2, Fosl1, Fuca1, Fus, Gas2l1, Gcdh,
Gdf6, Gja1, Gjb4, Gjb5, Glb1, Gldn, Glis3, Gm10036, Gm10182, Gm12191, Gm13835, Gm14137, Gm15264, Gm6206, Gm6969, Gm8276, Gm8730, Gm9625, Gpc1, Gprc5a, Gsto1, Gtf3c1, Gtse1, H2af-ps2, H4c18,
Hdac1-ps, Hebp2, Higd1a, Hjurp, Hmga2, Hmgcl, Hpcal1, Htr2a, Hyal1, Icam1, Igf2, Igfbp5, Ikbke, Il1rl1, Irx2, Itga2, Itgb4, Junb, Klhl40, Krt19, Lama5, Lamb3, Laptm4b, Lif, Lipg,
Lpin3, Lrrc32, Lsp1, Lyz2, Map3k9, Mapk13, Mapkapk3, Marcksl1, Mcpt8, Mcub, Mdm2, Meis3, Micall1, Miga1, Mpeg1, Mri1, Msln, Myo10, Myo18a, NAT6, Nav2, Nbeal2, Ncor2, Nes, Notch3,
Nradd, Ntn4, Oaf, Odc1, Osbpl3, Pak6, Pakap, Palm3, Pcdhgb8, Pcsk6, Pdgfb, Pdzd7, Pear1, Peg3, Perp, Plau, Plaur, Plek2, Plekhm2, Plvap, Pml, Pop4, Ppp1r12b, Psmd8, Ptpn14,
Pvr, Pxn, Rgs17, Rgs2, Rhob, Rhobtb3, Rims2, Rin1, Ripk3, Ripk4, Zfp36, Rpl34, Rps7, Rrad, S100a7a, Sack1g, Sack1h, Sbno2, Sdc4, Sema4b, Sema5a, Serpine1, Serpine2, Sesn2, Setd2,
Sfxn2, Sgms2, Spp1, Sh2b3, Sh3pxd2a, Slc1a5, Slc4a11, Slc7a1, Slc7a8, Slco4a1, Snapc1, Spock3, Spon2, Spry2, Srxn1, St14, Stab1, Stau2, Stxbp2, Sult4a1, Sytl1, Tacc2, Taf4b, Tbc1d8, Tbx4,
Tdg, Tgfbr2, Tma7, Tmem176a, Tmem176b, Tmem51, Tnfrsf12a, Tnn, Tns3, Tor3a, Trio, Ttc9, Ttll1, Tuba1c, Txnrd1, Ubc, Uggt2, Wfdc2, Zbtb47, Zdhhc18, Zfp125, Zfp429, Zfp729a, Zfp874a, Zswim4

Gene set: Patz1 Damage Responsive Doxorubicin GSE71529 1
Study: GSE71529
